Gene set: CPC008 HT29 6H-BRD-K00366212-10.0
Species: Homo sapiens
Database: Enrichr library LINCS L1000 Chem Pert
Set type: genes differentially expressed after treatment with a drug or compound
Resource: https://clue.io/

Up-regulated or higher (9):
CRB1, CDK1, TRIB3, AKAP13, CDV3, CLN3, DUSP7, NMT1, DCUN1D4

Down-regulated or lower (13):
ALG12, BEX4, CALY, DKK3, DTX2, HTR3A, INO80B, ITPR1, KCNQ2, NR4A2, PCLAF, PNLIPRP2, POLB
